CLDN23
Homo sapiens, Harmonizome dataset CM4AI KOLF21J CRISPRi Gene Perturbation Atlas

claudin 23. This gene encodes a member of the claudin family. Claudins are integral membrane proteins and components of tight junction strands. Tight junction strands serve as a physical barrier to prevent solutes and water from passing freely through the paracellular space between epithelial or endothelial cell sheets, and also play critical roles in maintaining cell polarity and signal transductions. This gene is expressed in germinal center B-cells, placenta and stomach as well as in colon tumor. This gene is down-regulated in intestinal type gastric cancer. [provided by RefSeq, Aug 2010] (NCBI Entrez Gene Database, 137075)

Set type: gene perturbation
Association: gene-gene perturbation associations by differential expression of gene A following perturbation of gene B
Measurement: gene expression by RNA-seq

Increased expression (263):
SLC5A8, PTPN22, C1QTNF1, ROM1, FUT3, NT5C1B, FAM221B, DLX4, C8orf74, CLCF1, CARD6, CASS4, NR1H4, TIGD3, HGD, CDH15, SMYD1, MAGEB17, MRLN, BCO1, LHX5, KRT86, MUCL3, ETV3L, DBH,
MEPE, FAM240C, ASIC3, ZAP70, IGFL3, OR10A2, OR2AG1, SPINT3, CCL4, DSG4, RASSF10, ASGR2, TM4SF20, ERVFRD-1, PNLDC1, STAP1, TRIM15, SPATA31A6, HEATR9, HCRTR2, PAX6, LYVE1, S100A7, TREML2, GMFG,
OCM2, SMIM9, MUC22, TMEM121, LGI1, C11orf87, REN, B3GNT8, HBB, CD300A, TNC, SLC30A2, PTGS2, PRDM16, MPO, BFSP2, ADAT3, CIMAP1B, ASB9, FOXC2, OR51M1, ABCA8, TRPA1, OSTN, DYNAP,
PNMA6F, GDF9, FAM131C, SAG, TMEM40, FIMP1, H2BK1, MDFIC2, H4C15, SPAAR, TEX46, PLAAT4, LOC122539214, TMEM275, CFAP65, PTH1R, VCX3A, RGS21, NKX2-5, FOXD2, IL12RB1, FPR2, PRB1, ZNF98, TPBGL,
LAPTM5, ABCC9, SRMS, OAS1, TUBA3E, CLDN2, OBP2A, FOXI2, C1QL3, SLC9A3, BHLHA9, AWAT1, CD79A, MAG, NXPE1, TEX101, SDR9C7, ARSH, TOPAZ1, TRIM50, CCDC27, RSPH10B, DSC1, DNTT, IL19,
CER1, ASTL, SULT2A1, ISL2, OTC, SCGB1A1, TMEM150B, KCNC2, ESAM, FBXO39, GFI1B, NIM1K, NXNL1, CWH43, TG, ANKRD55, RBBP8NL, NKX6-3, SERPINB7, KCNA5, CASQ2, LMX1B, EVI2A, SRD5A2, MYLK2,
MOS, CTRB1, HTR1B, PDCD1LG2, SYNGR4, PENK, PHACTR3, SLC6A20, F13B, HSD11B1, MSMB, MC5R, CMPK2, OR5A1, RHOJ, CD34, CCDC166, STOML3, OR51I1, TUBAL3, GPR142, PAX7, SLC38A11, CLCNKB, ANXA8,
NR2F1, CYP4B1, C17orf78, DDX4, ACKR2, STMND1, SCIN, POTEI, CCDC87, RGPD1, PANO1, LIF, EEF1E1, FOXH1, HOOK2, SHANK1, FBXL13, PRMT3, KRI1, ESF1, PLB1, SLC9A2, MECP2, TIMM9, EVA1B,
YES1, ZCRB1, KBTBD6, INPP5D, LTBP3, M1AP, TOMM22, ZNF628, FAM3A, CD72, ODF2, UBA6, ZNF593, PILRB, PMF1, TNMD, NXT1, DCST2, CA1, NWD2, TOX4, SFRP5, C11orf42, FBLN7, SERF1A,
CREM, RAD23B, DYNLL1, ZNF441, ODAD3, CALM1, PDCD6, ABTB3, NXPH3, KLHL34, C10orf90, HADH, NOC4L, C1orf198, TTC17, DCAF6, PAAF1, SPDYE12, ATP8B3, IPMK, TCEAL4, SEC22A, TTC23, CLDN9, MYH7B,
TANC1, HTR3A, GPRC5C, GAA, PLEKHA5, OPTN, RNF31, MRPS10, ACSM6, SSR2, VPS45, CTSV, USP13

Decreased expression (122):
DCAF12L1, ARRDC2, SLC49A3, SLITRK3, SOX7, PRSS3, TNFSF13B, DEFB134, CFAP45, PIK3R6, LRRC38, EGF, CLCNKA, SLCO1C1, TNFRSF18, OR2AG2, ERAS, DNAJC5G, WDR87, SERPINA10, MYO7A, ABCC8, PGBDF, FNDC7, TUBB8,
AKAP3, SLC22A6, GTSF1, DUSP26, ASIC4, TBC1D3L, LRRC36, POM121L2, MS4A5, SMPD3, DNAAF1, PRPH2, TENT5D, CCDC154, SPTBN5, LY6H, ZBTB4, NUDT2, APBA3, KPNA4, NPIPB15, LCP2, COX17, TRIM6, SGMS1,
ZNF732, SSR3, EID3, COL16A1, KDM4B, PHF2, IRF2, GFRA1, FLT4, INKA1, ZNF583, ADAM21, NOTCH4, TRERF1, ZC3H12B, LINC02560, RTCB, CIPC, NDUFA11, CACNA1G, SIGLEC10, KDM4D, MT1X, TMPRSS7, EIF2S2,
RBM5, B3GNT2, WIPF2, MYBL1, E2F4, TMEM14B, CTIF, GCNT1, CIAO3, ICA1, PCMTD1, PGAM5, BUB1B, NECAB3, LAMP1, RPL36A, HSD17B6, SIL1, PRSS48, CMTM1, NPB, PSMG3, EPPK1, UBE2B, ATR,
CEP350, NUP93, CNPY4, TADA2A, VPS35, PDLIM5, ITPA, CDC42EP1, LTB4R, ZGRF1, RHBDD1, CRKL, EP400, AMZ1, CEP95, CDKN1A, PTPRS, CPXM2, TAF5L, CCDC107, DIPK1A, CDADC1
